Organism: Homo sapiens
Source: Harmonizome dataset CMAP Signatures of Differentially Expressed Genes for Small Molecules
Set type: small molecule perturbation
Association: gene-small molecule associations by differential expression of gene following small molecule perturbation
Measurement: gene expression by microarray

Increased expression (98):
ZSWIM8, SH3TC1, AKAP13, CD86, PLPPR2, TMEM74B, NUP62, TMBIM1, ISG20, MCAM, NUCB1, MTMR3, PDLIM7, DUSP4, ARRB2, CDK12, GMIP, PDE4B, ZNF710, SPTAN1, NR4A2, DNAH17, PAN2, AGPAT1, PISD,
THBS1, GTSE1, IL4R, GABARAPL1, IL1R1, INPPL1, PPIL2, SDC2, CLCN7, KYNU, BEX1, CYTH1, PLSCR1, HDLBP, MOB3B, SIK2, RHOT2, DNM2, MICAL2, TNFRSF21, OLR1, RUBCN, KDM4B, GNG11, SLC16A10,
DOCK4, ARHGEF38, RUNX3, CHN2, LPCAT1, MICAL1, USB1, ALG13, EPB41L3, SMOX, POLR2A, RAB31, FLRT2, HNRNPUL1, CREB3, ATP2A3, NDRG2, CSNK1D, PHLDA1, SUPT6H, SATB1, CLPTM1, ARMC7, OGDH, IL10RA,
EHMT2, SLC6A12, BIN1, MAP2K5, CREM, TRMT61A, MED15, ARID3B, ADAM8, SAT1, FTH1, ELMO2, PLCB1, PILRB, ARL4C, SGK1, FTH1P5, PLEKHM2, SULT1B1, MAN1B1, SLC4A2, PPP1R16B, NR4A3

Decreased expression (99):
ABT1, ALG3, ANKRD36, ATP5MC1, BCAT1, BCL10, CA2, CCDC6, CCL2, CCL4, CCNT1, CD302, CD9, CDC73, CRIP1, CX3CR1, DCTPP1, DDX39A, DENND4A, DGLUCY, DNAAF2, EBNA1BP2, EIF2S3, EIF4EBP1, EPS8,
ETV6, EXOC5, FAM174C, FAR2, FCGR1BP, FLT3, FUBP3, GPD1L, GTF2I, GUF1, HOOK2, HSPE1, IFITM2, KIFC1, L2HGDH, LMAN1, LY75, MACIR, MAGOHB, MINDY3, MIS18BP1, MOCOS, MRPL4, MRPL40, MRPS28,
MRTO4, NCF1C, NDUFA1, NFKBIL1, NIP7, NME1, NT5C, NUP93, PDK1, PLCD1, POLR2J, PRDM13, PRTN3, PSAT1, PSENEN, PSMA3, PSTPIP2, PTPRCAP, PUM3, RAB4B, RIDA, RLIG1, RNF167, RP2, RPE,
RPP40, RUVBL1, SEC61B, SERPINB10, SLC25A40, SLC39A14, SPP1, STAU2, STN1, TAF4B, TCTN2, TM7SF2, TMA16, TMEM230, TMEM45A, TNFAIP8, TOE1, TRHDE, TRIM25, UGGT2, URB2, VPS52, WDR12, XAF1

Gene set: dipivefrine-1752
